# BRD-K19220233_JNK-9L_MCF7_24_h_10_um

Organism: Homo sapiens
Source: Harmonizome dataset LINCS L1000 CMAP Signatures of Differentially Expressed Genes for Small Molecules
Set type: small molecule perturbation
Association: gene-small molecule associations by differential expression of gene following small molecule perturbation
Measurement: gene expression by L1000 assay

Increased expression (87):
- 1060P11.3
- ADAMTS1 (ADAM metallopeptidase with thrombospondin type 1 motif 1)
- ADD3 (adducin 3)
- ADH1B (alcohol dehydrogenase 1B (class I), beta polypeptide)
- ADIRF (adipogenesis regulatory factor)
- AKAP12 (A-kinase anchoring protein 12)
- ALDH1A3 (aldehyde dehydrogenase 1 family member A3)
- AMFR (autocrine motility factor receptor)
- ANKRD36B (ankyrin repeat domain 36B)
- ANXA1 (annexin A1)
- AQP1 (aquaporin 1 (Colton blood group))
- ASPH (aspartate beta-hydroxylase)
- ATF3 (activating transcription factor 3)
- ATP2B1 (ATPase plasma membrane Ca2+ transporting 1)
- AXL (AXL receptor tyrosine kinase)
- BCHE (butyrylcholinesterase)
- BHLHE40 (basic helix-loop-helix family member e40)
- CCN1 (cellular communication network factor 1)
- CCN2 (cellular communication network factor 2)
- CDH3 (cadherin 3)
- CLEC2B (C-type lectin domain family 2 member B)
- CRTAP (cartilage associated protein)
- CSRP2 (cysteine and glycine rich protein 2)
- DDHD2 (DDHD domain containing 2)
- DKK3 (dickkopf Wnt signaling pathway inhibitor 3)
- ECHDC2 (enoyl-CoA hydratase domain containing 2)
- ECM1 (extracellular matrix protein 1)
- EGR1 (early growth response 1)
- EIF5A (eukaryotic translation initiation factor 5A)
- EMP1 (epithelial membrane protein 1)
- EPHX1 (epoxide hydrolase 1)
- F2R (coagulation factor II thrombin receptor)
- F3 (coagulation factor III, tissue factor)
- FBLN1 (fibulin 1)
- FGFR1 (fibroblast growth factor receptor 1)
- FOSB (FosB proto-oncogene, AP-1 transcription factor subunit)
- FOSL1 (FOS like 1, AP-1 transcription factor subunit)
- FOXF1 (forkhead box F1)
- FST (follistatin)
- GAA (alpha glucosidase)
- GNAI1 (G protein subunit alpha i1)
- GPNMB (glycoprotein nmb)
- GPX1 (glutathione peroxidase 1)
- GUK1 (guanylate kinase 1)
- H2BC4 (H2B clustered histone 4)
- HCLS1 (hematopoietic cell-specific Lyn substrate 1)
- HLA-C (major histocompatibility complex, class I, C)
- HS2ST1 (heparan sulfate 2-O-sulfotransferase 1)
- ID4 (inhibitor of DNA binding 4)
- IFITM1 (interferon induced transmembrane protein 1)
- IFITM2 (interferon induced transmembrane protein 2)
- IFITM3 (interferon induced transmembrane protein 3)
- IGFBP3 (insulin like growth factor binding protein 3)
- IGFBP7 (insulin like growth factor binding protein 7)
- IL1A (interleukin 1 alpha)
- KLF2 (KLF transcription factor 2)
- LDHB (lactate dehydrogenase B)
- LGALS1 (galectin 1)
- LOC100272216
- MAN2B2 (mannosidase alpha class 2B member 2)
- MSN (moesin)
- MSX1 (msh homeobox 1)
- MXRA7 (matrix remodeling associated 7)
- NMU (neuromedin U)
- NPDC1 (neural proliferation, differentiation and control 1)
- NR4A1 (nuclear receptor subfamily 4 group A member 1)
- NRIP3 (nuclear receptor interacting protein 3)
- NRN1 (neuritin 1)
- PER3 (period circadian regulator 3)
- PITPNC1 (phosphatidylinositol transfer protein cytoplasmic 1)
- PLAT (plasminogen activator, tissue type)
- PLVAP (plasmalemma vesicle associated protein)
- PRAME (PRAME nuclear receptor transcriptional regulator)
- PRKAR2B (protein kinase cAMP-dependent type II regulatory subunit beta)
- PSMB8 (proteasome 20S subunit beta 8)
- PSMB9 (proteasome 20S subunit beta 9)
- PTGS1 (prostaglandin-endoperoxide synthase 1)
- RGS1 (regulator of G protein signaling 1)
- SERPINF1 (serpin family F member 1)
- SLC35G2 (solute carrier family 35 member G2)
- SPARC (secreted protein acidic and cysteine rich)
- STC1 (stanniocalcin 1)
- TFPI (tissue factor pathway inhibitor)
- TFPI2 (tissue factor pathway inhibitor 2)
- TIMP3 (TIMP metallopeptidase inhibitor 3)
- TYROBP (transmembrane immune signaling adaptor TYROBP)
- ZDHHC11 (zDHHC palmitoyltransferase 11)

Decreased expression (60):
- COA3 (cytochrome c oxidase assembly factor 3)
- TMX4 (thioredoxin related transmembrane protein 4)
- TXLNA (taxilin alpha)
- GRWD1 (glutamate rich WD repeat containing 1)
- ARMCX2 (armadillo repeat containing X-linked 2)
- RAE1 (ribonucleic acid export 1)
- TFRC (transferrin receptor)
- SOX4 (SRY-box transcription factor 4)
- HSPA8 (heat shock protein family A (Hsp70) member 8)
- SFN (stratifin)
- LXN (latexin)
- PDCD10 (programmed cell death 10)
- DNAJA1 (DnaJ heat shock protein family (Hsp40) member A1)
- NPY1R (neuropeptide Y receptor Y1)
- CSE1L (chromosome segregation 1 like)
- ADO (2-aminoethanethiol dioxygenase)
- OPN3 (opsin 3)
- BASP1 (brain abundant membrane attached signal protein 1)
- HSPA1A (heat shock protein family A (Hsp70) member 1A)
- SUV39H1 (SUV39H1 histone lysine methyltransferase)
- CKS2 (CDC28 protein kinase regulatory subunit 2)
- TFAP2C (transcription factor AP-2 gamma)
- NOL11 (nucleolar protein 11)
- CRNKL1 (crooked neck pre-mRNA splicing factor 1)
- CDC20 (cell division cycle 20)
- LTF (lactotransferrin)
- TMPO (thymopoietin)
- CYP1B1 (cytochrome P450 family 1 subfamily B member 1)
- ANXA3 (annexin A3)
- UBE2C (ubiquitin conjugating enzyme E2 C)
- XBP1 (X-box binding protein 1)
- GSPT2 (G1 to S phase transition 2)
- TSPYL5 (TSPY like 5)
- IMPA2 (inositol monophosphatase 2)
- CD24 (CD24 molecule)
- H2AX (H2A.X variant histone)
- USP1 (ubiquitin specific peptidase 1)
- PCNA (proliferating cell nuclear antigen)
- CXCL14 (C-X-C motif chemokine ligand 14)
- NRIP1 (nuclear receptor interacting protein 1)
- ADGRG2 (adhesion G protein-coupled receptor G2)
- AURKA (aurora kinase A)
- TIMM9 (translocase of inner mitochondrial membrane 9)
- TST (thiosulfate sulfurtransferase)
- CCNB2 (cyclin B2)
- ATP1B1 (ATPase Na+/K+ transporting subunit beta 1)
- GLOD4 (glyoxalase domain containing 4)
- SCAND1 (SCAN domain containing 1)
- CSTF1 (cleavage stimulation factor subunit 1)
- ATMIN (ATM interactor)
- HSPH1 (heat shock protein family H (Hsp110) member 1)
- DNAJB1 (DnaJ heat shock protein family (Hsp40) member B1)
- PNP (purine nucleoside phosphorylase)
- BAMBI (BMP and activin membrane bound inhibitor)
- EAPP (E2F associated phosphoprotein)
- VPS26A (VPS26 retromer complex component A)
- SLC38A2 (solute carrier family 38 member 2)
- PHF20 (PHD finger protein 20)
- PAPSS2 (3'-phosphoadenosine 5'-phosphosulfate synthase 2)
- NET1 (neuroepithelial cell transforming 1)
